Gene list: BB-50-CR51_0.01uM
Species: Homo sapiens
Database: Harmonizome dataset NIBR DRUG-seq U2OS MoA Box Gene Expression Profiles
Description: Dose=0.01uM, 1,7-dimethyl-3-(2-methyl-5-(5-(pyridin-2-yl)-1,2,4-oxadiazol-3-ylamino)phenyl)-1,6-naphthyridin-2(1H)-one, KIT (C-KIT) Inhibitors targeting KIT (Novartis, 44199929)
Link: https://pubchem.ncbi.nlm.nih.gov/compound/44199929
Set type: drug perturbation
Association: gene-drug perturbation associations by differential expression of gene following drug perturbation
Measurement: gene expression by RNA-seq

Increased expression (2):
- RPL7A (ribosomal protein L7a)
- CDC20 (cell division cycle 20)
